Organism: Homo sapiens
Source: Harmonizome dataset Tahoe Therapeutics Tahoe 100M Perturbation Atlas
Set type: drug perturbation
Association: gene-drug perturbation associations by differential expression of gene following drug perturbation
Measurement: gene expression by RNA-seq

Increased expression (100):
PDE10A, SMOC1, SNAP25, MCL1, ADARB2, MYH9, VGF, HIVEP2, SGIP1, FNDC3A, NR3C1, ELL2, FAT1, HUWE1, AHR, VEGFA, CAMK1D, GBE1, BACE2, CHD7, LCOR, EFNA5, TENT5A, ERRFI1, GPCPD1,
RPH3AL, FAM13A, NAV2, BHLHE40, PELI2, RNF144A, REV3L, PRPF8, PITPNC1, ZSWIM6, DGKD, GRB10, MPRIP, KDM2A, NR4A1, SREBF2, IQSEC1, PAEP, SLC7A5, BTBD3, SPTAN1, PPP6R3, IGF1R, SIK2, RIMBP2,
LRP5, FOXJ3, TMEM255B, OBSCN, EYA2, DTNA, UBR5, AOPEP, SYT13, CA8, PLOD2, TENT4A, MBNL2, STC1, SENP6, NEDD4L, ROBO1, SEC23B, PCBP2, TRIO, GRAMD4, ARFGEF1, RNASE12, HYOU1, EXT1,
EGLN3, CHD1L, FAF1, RERE, DIP2C, CASC3, RUNX1T1, ANKH, TSPAN9, ZFHX3, CEMIP, KLHL29, TTC19, SDK1, ADAM10, RPL3, RPTOR, AKT3, SLC5A3, DOCK5, CADM1, FKBP9, FAM168A, CORO1C, USP37

Decreased expression (100):
- HSP90AA1 (heat shock protein 90 alpha family class A member 1)
- PTMA (prothymosin alpha)
- FTL (ferritin light chain)
- ENO1 (enolase 1)
- GAPDH (glyceraldehyde-3-phosphate dehydrogenase)
- MT2A (metallothionein 2A)
- CALCA (calcitonin related polypeptide alpha)
- KCNB2 (potassium voltage-gated channel subfamily B member 2)
- NALF1 (NALCN channel auxiliary factor 1)
- RPL26 (ribosomal protein L26)
- RPS21 (ribosomal protein S21)
- HSPA5 (heat shock protein family A (Hsp70) member 5)
- RPS3 (ribosomal protein S3)
- HSP90AB1 (heat shock protein 90 alpha family class B member 1)
- RPS8 (ribosomal protein S8)
- RPLP1 (ribosomal protein lateral stalk subunit P1)
- EIF4A1 (eukaryotic translation initiation factor 4A1)
- IFI6 (interferon alpha inducible protein 6)
- S100A9 (S100 calcium binding protein A9)
- RIMS2 (regulating synaptic membrane exocytosis 2)
- RPL19 (ribosomal protein L19)
- GPC5 (glypican 5)
- TPT1 (tumor protein, translationally-controlled 1)
- RPL11 (ribosomal protein L11)
- RPS6 (ribosomal protein S6)
- TMSB10 (thymosin beta 10)
- PEG10 (paternally expressed 10)
- RPL37A (ribosomal protein L37a)
- RPL8 (ribosomal protein L8)
- HNRNPA2B1 (heterogeneous nuclear ribonucleoprotein A2/B1)
- RPS19 (ribosomal protein S19)
- TXNRD1 (thioredoxin reductase 1)
- SCG2 (secretogranin II)
- ATP5F1E (ATP synthase F1 subunit epsilon)
- SYT1 (synaptotagmin 1)
- NUCKS1 (nuclear casein kinase and cyclin dependent kinase substrate 1)
- ARB2A (ARB2 cotranscriptional regulator A)
- RPL23 (ribosomal protein L23)
- HSPD1 (heat shock protein family D (Hsp60) member 1)
- ISG15 (ISG15 ubiquitin like modifier)
- GNAS (GNAS complex locus)
- RPS16 (ribosomal protein S16)
- RPL37 (ribosomal protein L37)
- RPL32 (ribosomal protein L32)
- RPS12 (ribosomal protein S12)
- KCND2 (potassium voltage-gated channel subfamily D member 2)
- ACTG1 (actin gamma 1)
- RPL12 (ribosomal protein L12)
- UQCRB (ubiquinol-cytochrome c reductase binding protein)
- RPL35 (ribosomal protein L35)
- RPS11 (ribosomal protein S11)
- RPL36 (ribosomal protein L36)
- IGFBP2 (insulin like growth factor binding protein 2)
- NAP1L1 (nucleosome assembly protein 1 like 1)
- ARL6IP1 (ARL6 interacting reticulophagy regulator 1)
- GRIK1 (glutamate ionotropic receptor kainate type subunit 1)
- PSMA7 (proteasome 20S subunit alpha 7)
- NKAIN2 (sodium/potassium transporting ATPase interacting 2)
- RPL5 (ribosomal protein L5)
- IGFBP5 (insulin like growth factor binding protein 5)
- RAD21 (RAD21 cohesin complex component)
- SLC25A5 (solute carrier family 25 member 5)
- TOP2A (DNA topoisomerase II alpha)
- SOX4 (SRY-box transcription factor 4)
- NOVA1 (NOVA alternative splicing regulator 1)
- PNISR (PNN interacting serine and arginine rich protein)
- RPL17-C18orf32 (RPL17-C18orf32 readthrough)
- TUBB4B (tubulin beta 4B class IVb)
- CBX3 (chromobox 3)
- HSP90B1 (heat shock protein 90 beta family member 1)
- RPL38 (ribosomal protein L38)
- GMDS (GDP-mannose 4,6-dehydratase)
- RRBP1 (ribosome binding protein 1)
- DDX5 (DEAD-box helicase 5)
- COX4I1 (cytochrome c oxidase subunit 4I1)
- MT1X (metallothionein 1X)
- RPL30 (ribosomal protein L30)
- TMSB4X (thymosin beta 4 X-linked)
- HNRNPH1 (heterogeneous nuclear ribonucleoprotein H1)
- B2M (beta-2-microglobulin)
- RPS27A (ribosomal protein S27a)
- SNTG1 (syntrophin gamma 1)
- HMGB1 (high mobility group box 1)
- PHF14 (PHD finger protein 14)
- RPL7 (ribosomal protein L7)
- RPS5 (ribosomal protein S5)
- CDH12 (cadherin 12)
- SLC7A2 (solute carrier family 7 member 2)
- SYT4 (synaptotagmin 4)
- RPL35A (ribosomal protein L35a)
- RPS29 (ribosomal protein S29)
- CENPF (centromere protein F)
- PRKDC (protein kinase, DNA-activated, catalytic subunit)
- RPS25 (ribosomal protein S25)
- SEZ6L2 (seizure related 6 homolog like 2)
- RIT2 (Ras like without CAAX 2)
- RPL36A (ribosomal protein L36a)
- KPNB1 (karyopherin subunit beta 1)
- RPL31 (ribosomal protein L31)
- FOXC1 (forkhead box C1)

Set: Balsalazide (sodium hydrate)_SHP-77
Balsalazide (sodium hydrate) perturbation in SHP-77 cell line (Tahoe Therapeutics)
